Silenced gene: WDTC1
Species: Homo sapiens
Database: CM4AI KOLF21J CRISPRi Gene Perturbation Atlas, Harmonizome

Up-regulated genes (225):
DDX19B, GARIN1A, CIMIP3, CABS1, ATP2B3, B3GNT9, HLF, SPINK6, NRXN3, MYOD1, ELAPOR1, CNGB1, COLEC10, MS4A14, TPPP, NXPE4, IL4, SMCO3, TXLNA, HBZ, OXER1, PLGLB2, RNASE1, CA12, KCNJ9,
PROSER2, UTS2B, SPDYE18, GATA1, GREP1, CPS1, CGA, SAMD5, PDILT, AKR1B10, NELL1, ADAT3, XCL1, OR4D2, C16orf54, BANF2, CDH5, KIAA1755, ZNF337, ZNF180, DAO, CST7, ODAPH, SV2C, SFMBT1,
NDUFV3, LY6L, STOM, HAVCR2, SEC14L6, ANKRD53, FGF9, NOTO, GLIPR1L2, TTL, GNA15, TMEM132D, MPP2, VSIR, FAM181A, GPR75, GPR21, SYT11, OR5B12, DPY19L1, ASB17, ZNF441, CA5B, HAS1, LGR6,
GPR12, CCR4, IFNL4, TMDD1, RGN, SLC6A2, GSTO1, DPPA5, ACKR3, CTSL, CDKN2A, RBP3, EMCN, POLD1, MACC1, ZNF138, GBP2, LRRC31, TNR, CCL5, SPRR1B, C1QTNF9B, CEP295NL, PGA5, TEX12,
DUSP29, HBM, FAM9B, TPH1, CHRM1, MLN, TOR3A, TAS2R50, DNAI2, PDCD1LG2, NLRP1, ALOX12, CALD1, SERPINB4, NXPH3, PSMC4, CIMIP6, SLC22A10, DYSF, SMIM17, VPS26C, ERC1, SETD4, KLK5, SGCG,
RAB7B, TRIM42, HIPK3, DMRTB1, GOLGA6L4, OR9H1, EDN3, CLU, DENND1B, SDR9C7, ORM2, CLRN1, PENK, NBPF1, PRR29, DOK7, LRRC70, SLC47A2, RGS4, BLNK, POLR2M, PTPN20, PITX2, TPRG1, VWA3B,
CYP4A22, CACNA1B, BCL9, RSPH6A, PCDHGA9, NT5C1B, AGR2, CCNO, SLC22A11, GPX2, PNMA6F, NAT2, PAX8, ISLR2, CATSPER3, FIMP1, ST6GALNAC2, STEEP1, GPHA2, AGAP5, TUBB8, TM2D3, TACR1, ZNF540, ECM1,
GMNC, PPP1R14C, GATA3, C9, SSTR5, CCDC198, COL19A1, PDE12, LY6K, FAM135B, KRT23, CFAP45, ADGRE3, CX3CR1, ITIH2, LAIR1, NEUROD4, SYCP2, CCDC17, SELP, AGAP2, DSG1, XCR1, TEX35, CROCC2,
PGR, ZNF418, SDSL, NMUR2, TIPE2, BCL2L1, TCAP, BTBD16, DNHD1, PRDM1, AQP1, CCDC195, RBBP4, XPO4, PARP2, MS4A13, TBC1D26, SDF2L1, NPIPB8, PTGDS, RNASE7, NPR3, IL27, ZAP70, H1-6
